# Azithromycin (hydrate)_C32

Organism: Homo sapiens
Source: Harmonizome dataset Tahoe Therapeutics Tahoe 100M Perturbation Atlas
Set type: drug perturbation
Association: gene-drug perturbation associations by differential expression of gene following drug perturbation
Measurement: gene expression by RNA-seq

Azithromycin (hydrate) perturbation in C32 cell line (Tahoe Therapeutics)

Increased expression (100):
IGFBP3, AKAP12, HSP90AB1, PITPNC1, MDGA2, HIVEP3, HSP90B1, MT2A, ASPH, PLOD2, HSP90AA1, GPC6, PPFIBP1, TPR, BNIP3, SERPINE2, GBE1, KTN1, PDIA4, RPS12, VMP1, SMYD3, NAMPT, TM4SF1, RRBP1,
PCDH7, AKAP9, GOLGA4, LEF1, PHC2, PRELID2, GOLGB1, RPS2, MSN, MACF1, UACA, ATXN1, ZSWIM6, TMF1, BOD1L1, STAT3, NFE2L1, TXNIP, RPS8, HNRNPU, TPT1, NPM1, VEGFA, ZFYVE28, PHF21A,
DST, ABTB2, RO60, NRIP1, SLC2A3, WWTR1, CANX, RPS6, CEMIP2, CSNK1A1, ERRFI1, TLE4, UGP2, HILPDA, PRKRIP1, B2M, ZNF638, GPHN, GPRC5A, PDIA3, EFCAB13, BRD2, EFNA5, PRRC2C, DYNLT3,
PPP1R15A, BTG1, ZFP36, ANKRD12, ELF2, PCLO, SQSTM1, ABHD17C, FOSL1, P4HA1, FMNL2, YWHAE, YWHAG, IGF2BP3, ANXA5, PALM2AKAP2, MCL1, PACSIN2, MBNL1, CTNND1, MYO9B, JMJD1C, ARPC1B, CRYBG3, LGALS3

Decreased expression (100):
GAPDH, VGF, DCT, HMCN1, NDRG1, FN1, FMN1, GDF15, TMEM123, ERO1A, MKLN1, PLCB1, CDK14, PGK1, SCD, PABPC1, TMSB10, CALD1, PKM, CDC73, TNNC1, RBMS3, COL19A1, LOC112694756, IMMP2L,
EHBP1, PDE10A, RUNX1, PTPRJ, C10orf90, SLC25A36, SCFD2, NAV2, FBXL7, PTPN12, ITGB3, CD74, KIRREL1, SBF2, TNFRSF19, RBPJ, WDR45B, CNOT2, NPR2, NPAS2, ICAM1, TBL1XR1, NAV3, CPEB2, PTCHD4,
NBAS, ANKRD28, MMP16, MRPS6, PDPK1, PTK2, MDM2, PDE4B, INSIG2, GHR, SLC5A3, NRCAM, LUC7L2, HSPA5, TMTC2, JAZF1, PPFIA4, AFF4, FLNA, SOX5, PAN3, CD109, SRPK2, IL1RAPL1, EBF1,
BSG, OXR1, UBE3C, APP, SEMA3A, TAGLN2, RNF213, ITGB8, RBM33, KDM3A, POTEF, MARK3, HBP1, RNF145, PTTG1IP, TAC4, AHCYL2, HIF1A, GULP1, HELZ, COL1A2, SLC25A13, FTH1, FIP1L1, MBNL2
